Compound: tobramycin
Species: Homo sapiens
Database: DSigDB
Evidence: expression signature from Connectivity Map microarrays

Down in HL60 cells (3):
COPA, DDX3X, LMAN1

Down in MCF7 cells (1):
- AP1S1 (adaptor related protein complex 1 subunit sigma 1)

Up in MCF7 cells (2):
- TRMT2B (tRNA methyltransferase 2B)
- CFDP1 (chromatin remodeling protein CFDP1)

Down in PC3 cells (168):
XYLB, BTF3P11, MAB21L2, XAGE1B, DNAJB12, PRMT2, TRO, OPRPN, AKAP5, OSBPL10, BFSP1, ADRA1D, SEMA6A, H3C10, EEA1, BRAP, KRT17, CCL5, ZNF749, IL1RN, FGF8, LLGL1, SP100, KCND3, SEPT5-GP1BB,
ALPI, H3C4, UTP14A, ZNF155, SLC16A6, MUC5AC, TF, TNP2, SPACA9, APOD, LIN7A, LRRC37A2, TSSK2, RAB5C, EDA, HAB1, PPP4R3A, CCDC198, CIRSR, SPANXC, TLX2, ABCC8, PHF3, RPGR, LRRC37A,
SPANXB1, VCAN, SERINC2, ENPEP, PAX8, FCGR2B, LOC202181, TIGD6, CDH6, TJP3, ZNF81, ZNF440, SLC35E3, CD6, FLT3LG, ZNF44, PCP4, DSPP, ZNF711, SSX1, IL3, ADAMTS2, EPHB1, SIGLEC8, SLC11A1,
LRRC37A3, ASAH1, LOC57399, TSR3, LOC101060181, H1-5, PHF2, MSMB, FCER2, LOC100294145, MAP1A, HPR, HMGB1P17, SEPTIN5, PTGER3, ANK2, ZNF556, PBRM1, MUC5B, CEACAM7, MEP1B, LAMB4, F7, TNP1, ADCY8,
LARGE1, GUCA2A, PDX1, FRMD4B, LRRC37A4P, FCAR, PBOV1, KMT2D, TIMM17A, H3C12, SNAPC5, H3C8, SPAG8, CPN2, CA6, NRP2, NLGN1, POLH, FGFR2, AZGP1, CD33, SPTLC3, H3C3, H3C11, SMR3B,
FABP7, SAMD9, KLF1, NRG1, LILRB5, H3C2, NAG18, ZC3H7B, TNFRSF11B, GRM8, MAGI2, ABO, ZNF415, PSD4, H3C1, BRINP1, PRB1, SPRR1A, SMARCE1P2, MIR622, DMP1, JUP, MR1, LOC100505498, H3C7,
TFAP2B, SIX3, CCL2, GABBR2, SPANXD, AAK1, TEX13A, LRTM1, RBPMS, LILRB2, ALDOAP2, PKD2L2, H3C6, TFAP2A, GP1BB, PDE6C, IFT74, SPATA1

Up in PC3 cells (2):
- CYP3A7 (cytochrome P450 family 3 subfamily A member 7)
- NRP2 (neuropilin 2)
